Organism: Homo sapiens
Source: Enrichr library LINCS L1000 Chem Pert
Set type: genes differentially expressed after treatment with a drug or compound
Resource: https://clue.io/

Up-regulated or higher (60):
ABHD2, ACO2, ACSF2, ADCK2, AHNAK, ALDH1A3, ARHGAP28, ASAH1, ASAP2, ATP6V1D, ATXN2L, AZGP1P1, B9D2, BMP15, CCR1, CLN8, CLTB, COL4A3, CR2, CRHR2, DNAI2, DNAJC9, DNASE1L1, DR1, DTNA,
FASTKD1, FGA, FOXM1, FZD1, GAS2, GNL3L, HAVCR1, HOXA11, HTATSF1, HTR3A, HUWE1, IGLV6-57, IL16, ISG20L2, KDM4A, KNL1, MLNR, MMP1, MMP2, NOL7, NQO2, NR4A1, PLSCR2, POLR3F, PRMT2,
SLC29A1, SLC38A7, SMYD3, SORBS3, SZRD1, TCF12, TMEM144, ZKSCAN5, ZNF83, ZNF862

Down-regulated or lower (138):
- CREB3L1 (cAMP responsive element binding protein 3 like 1)
- ZNF586 (zinc finger protein 586)
- HSD17B12 (hydroxysteroid 17-beta dehydrogenase 12)
- FOS (Fos proto-oncogene, AP-1 transcription factor subunit)
- ADCY9 (adenylate cyclase 9)
- ATG9A (autophagy related 9A)
- AGPAT1 (1-acylglycerol-3-phosphate O-acyltransferase 1)
- PRB1 (proline rich protein BstNI subfamily 1)
- ADSL (adenylosuccinate lyase)
- MNAT1 (MNAT1 component of CDK activating kinase)
- ABCG1 (ATP binding cassette subfamily G member 1)
- BFAR (bifunctional apoptosis regulator)
- EIF5A2 (eukaryotic translation initiation factor 5A2)
- CRADD (CARD and death domain containing adaptor protein)
- PMPCA (peptidase, mitochondrial processing subunit alpha)
- E2F2 (E2F transcription factor 2)
- CCHCR1 (coiled-coil alpha-helical rod protein 1)
- FMO2 (flavin containing dimethylaniline monoxygenase 2)
- ETS2 (ETS proto-oncogene 2, transcription factor)
- HMBS (hydroxymethylbilane synthase)
- MFSD1 (major facilitator superfamily domain containing 1)
- RBM15B (RNA binding motif protein 15B)
- USP1 (ubiquitin specific peptidase 1)
- IL15 (interleukin 15)
- ACAP1 (ArfGAP with coiled-coil, ankyrin repeat and PH domains 1)
- TMEM258 (transmembrane protein 258)
- DOCK6 (dedicator of cytokinesis 6)
- GATA3 (GATA binding protein 3)
- CCL5 (C-C motif chemokine ligand 5)
- CALCOCO1 (calcium binding and coiled-coil domain 1)
- CACNB1 (calcium voltage-gated channel auxiliary subunit beta 1)
- RBM6 (RNA binding motif protein 6)
- GNAS (GNAS complex locus)
- GYS1 (glycogen synthase 1)
- KHDC4 (KH domain containing 4, pre-mRNA splicing factor)
- IFNA2 (interferon alpha 2)
- ABCC6 (ATP binding cassette subfamily C member 6)
- STX4 (syntaxin 4)
- ARID4B (AT-rich interaction domain 4B)
- PWP1 (PWP1 homolog, endonuclein)
- AMIGO2 (adhesion molecule with Ig like domain 2)
- FCAR (Fc alpha receptor)
- CLCN7 (Cl-/H+ antiporter 7)
- CERS4 (ceramide synthase 4)
- LAMA3 (laminin subunit alpha 3)
- ADGRB1 (adhesion G protein-coupled receptor B1)
- ATP2A3 (ATPase sarcoplasmic/endoplasmic reticulum Ca2+ transporting 3)
- HNRNPH2 (heterogeneous nuclear ribonucleoprotein H2)
- APOE (apolipoprotein E)
- NFE2L2 (NFE2 like bZIP transcription factor 2)
- EPS8 (EGFR pathway substrate 8, signaling adaptor)
- CXCR3 (C-X-C motif chemokine receptor 3)
- KBTBD2 (kelch repeat and BTB domain containing 2)
- PGRMC1 (progesterone receptor membrane component 1)
- BMP7 (bone morphogenetic protein 7)
- BACE2 (beta-secretase 2)
- AKR1C1 (aldo-keto reductase family 1 member C1)
- B4GALT1 (beta-1,4-galactosyltransferase 1)
- COPZ1 (coat protein complex I subunit zeta 1)
- ADAM17 (ADAM metallopeptidase domain 17)
- RARB (retinoic acid receptor beta)
- JADE2 (jade family PHD finger 2)
- BLVRA (biliverdin reductase A)
- HMGCR (3-hydroxy-3-methylglutaryl-CoA reductase)
- BAHD1 (bromo adjacent homology domain containing 1)
- ESR1 (estrogen receptor 1)
- DGCR6L (DiGeorge syndrome critical region gene 6 like)
- TP53 (tumor protein p53)
- TPD52L2 (TPD52 like 2)
- GALNT3 (polypeptide N-acetylgalactosaminyltransferase 3)
- BRINP3 (BMP/retinoic acid inducible neural specific 3)
- EBP (EBP cholestenol delta-isomerase)
- NPRL2 (NPR2 like, GATOR1 complex subunit)
- C6orf47 (chromosome 6 open reading frame 47)
- OXA1L (OXA1L mitochondrial inner membrane insertase)
- ADM (adrenomedullin)
- ACAT2 (acetyl-CoA acetyltransferase 2)
- DECR1 (2,4-dienoyl-CoA reductase 1)
- PGAP4 (post-GPI attachment to proteins GalNAc transferase 4)
- TOMM70 (translocase of outer mitochondrial membrane 70)
- MAPKAPK5 (MAPK activated protein kinase 5)
- DLEC1 (DLEC1 cilia and flagella associated protein)
- CUL4B (cullin 4B)
- ASIC2 (acid sensing ion channel subunit 2)
- CDHR1 (cadherin related family member 1)
- VAV3 (vav guanine nucleotide exchange factor 3)
- ACAN (aggrecan)
- C2CD2 (C2 calcium dependent domain containing 2)
- CYB5B (cytochrome b5 type B)
- NAXD (NAD(P)HX dehydratase)
- MAPKBP1 (mitogen-activated protein kinase binding protein 1)
- ADAM5 (ADAM metallopeptidase domain 5 (pseudogene))
- ALDH9A1 (aldehyde dehydrogenase 9 family member A1)
- DSG2 (desmoglein 2)
- ADAMTS9 (ADAM metallopeptidase with thrombospondin type 1 motif 9)
- ACO2 (aconitase 2)
- C2 (complement C2)
- DDX27 (DEAD-box helicase 27)
- ADAMTSL3 (ADAMTS like 3)
- PSME2 (proteasome activator subunit 2)
- FRZB (frizzled related protein)
- ABR (ABR activator of RhoGEF and GTPase)
- INPP1 (inositol polyphosphate-1-phosphatase)
- EHMT1 (euchromatic histone lysine methyltransferase 1)
- FUBP1 (far upstream element binding protein 1)
- DNAJC12 (DnaJ heat shock protein family (Hsp40) member C12)
- CRLF2 (cytokine receptor like factor 2)
- OPLAH (5-oxoprolinase, ATP-hydrolysing)
- HGFAC (HGF activator)
- MRPS16 (mitochondrial ribosomal protein S16)
- BMP3 (bone morphogenetic protein 3)
- EPHB3 (EPH receptor B3)
- FAM222B (family with sequence similarity 222 member B)
- PLA2G4A (phospholipase A2 group IVA)
- ALOX5AP (arachidonate 5-lipoxygenase activating protein)
- CALCRL (calcitonin receptor like receptor)
- HLTF (helicase like transcription factor)
- ADSS2 (adenylosuccinate synthase 2)
- COPS8 (COP9 signalosome subunit 8)
- PNLIPRP2 (pancreatic lipase related protein 2 (gene/pseudogene))
- HDC (histidine decarboxylase)
- BZW1 (basic leucine zipper and W2 domains 1)
- NPBWR2 (neuropeptides B and W receptor 2)
- FBXW10B (F-box and WD repeat domain containing 10B)
- PMP22 (peripheral myelin protein 22)
- RXYLT1 (ribitol xylosyltransferase 1)
- FOSL2 (FOS like 2, AP-1 transcription factor subunit)
- DBP (D-box binding PAR bZIP transcription factor)
- CFAP68 (cilia and flagella associated protein 68)
- LSR (lipolysis stimulated lipoprotein receptor)
- GYG2 (glycogenin 2)
- ARFGEF1 (ARF guanine nucleotide exchange factor 1)
- ATP2B2 (ATPase plasma membrane Ca2+ transporting 2)
- BCLAF1 (BCL2 associated transcription factor 1)
- CD33 (CD33 molecule)
- PIN1 (peptidylprolyl cis/trans isomerase, NIMA-interacting 1)
- GALNT1 (polypeptide N-acetylgalactosaminyltransferase 1)
- PROM1 (prominin 1)

Set: CPC006 NCIH508 6H-ikk inhibitor x-6.0
